Organism: Homo sapiens
Source: Harmonizome dataset LINCS L1000 CMAP CRISPR Knockout Consensus Signatures
Set type: gene perturbation
Association: gene-gene associations by differential expression of gene A following perturbation of gene B
Measurement: gene expression by L1000 assay

Increased expression (250):
MT1E, RFTN1, ADH1B, SFRP1, HMGCS1, LSM5, ACTB, RNASE1, TFPI, OXA1L, AREG, HOPX, IGF1, CYB5A, MFAP5, TAGLN2, GLUL, SLC16A1, RPL36, PLN, CXCL14, ABCA8, SPINK1, SLC39A8, ACSL1,
MRPS30, ZBTB16, CNTN1, NIBAN1, ADH1C, COQ8A, PLA2G2A, CXCL12, SPRR1B, C1R, IRS2, MOXD1, PLTP, MTUS1, PHB1, KIF14, FABP4, FGFBP1, TSPYL5, FGG, FOXO1, MGLL, RARRES2, FGB, SPTBN1,
XIC, MT1HL1, H1-0, CD59, SFTPB, SLC39A14, CCL19, TUBB2A, COL4A2, SCD, TIMM9, NFATC3, DNAJA3, RBMS1, MYH11, HSD17B2, CCNB1, KRT6A, RPS17, TCL1A, CYP1B1, RELB, VSIG4, TFF3, CD163,
MKNK2, C14orf132, LMO3, PHLPP1, LPIN1, SLC43A3, GAL, MT1H, PPIF, GSTP1, ZNF281, RAMP1, RGS13, KANK1, CILP, SPRED2, BAG2, IL18, SPIB, HMGB3, UGT2B4, TRIM22, MT1G, DRAM1, PKP1,
CD209, THBS1, COL15A1, RAB38, ELOB, C3, MT1M, NDUFB3, HAND2-AS1, BTG1, SERPING1, TMEM70, XK, FMO5, MBD2, DHCR7, CDKN3, CFTR, MZT2A, HTR2B, CR2, UQCR11, PBK, PRPF31, FXYD1,
LIPG, ADIPOQ, MT1X, MRPS12, EMP1, HEATR1, ABCB4, SEC62, ARL5A, DSC2, PURA, MRPL16, SLC75A1, TXNIP, SFTPC, CD82, S100A2, SNRPD2, UQCR10, IGHMBP2, SWAP70, TXNL4B, FABP5, EMP3, C6,
SRPX, DSG3, TACC3, MAOA, TRMT61B, CCNC, AQP1, CTSC, SIGLEC1, SERF2, TNC, NES, SFTPA2, SKP2, EIF3G, ACAT1, MAP3K7CL, C1S, FGL1, ITGB1BP1, THBS4, MRPS28, LRIG1, MAN2A1, LYVE1,
MALL, KCTD9, RPL11, EVA1B, DSE, GAS7, MS4A1, ALDH1A2, GSPT2, P4HB, IL32, ASPM, SOD2, PID1, SLC22A3, CLPX, CNN3, ATP5MC3, TGFBR2, NDC1, FH, AKR1C4, ATP8B4, ZNF551, SPRR1A,
COX6A2, RAPSN, NELL1, DAAM1, OAS3, DDR2, PRDX4, CRYBG1, CAB39, MEOX2, SLC2A10, FAM3C, DPT, HPGD, EFEMP1, LRP1, NFKBIA, SLCO2B1, HSD17B6, PLAU, PRDX6, ESD, PGC, ADAT1, RPL13,
TMEM208, MAB21L2, UBE2S, ADH5, LY6D, TNXB, CD1E, LINC00623, FMO2, TBC1D2B, GFPT2, VAMP5, THOC7, CFH, PLIN1, ATP5PD, MRPL19, ME2, SDF4, DSG1, ADAMTS5, ALDH1A1, ABCA6, DHDDS, NDUFA3

Decreased expression (249):
SNAP25, RPS4Y1, STC2, PLCB1, NELL2, DNAJC12, NPTX2, SPINT2, ID4, MLF1, SLC25A14, EPCAM, TACSTD2, GPM6A, NEFH, MUC16, CDC42, COG7, PUF60, SERPINI1, WLS, SCGB2A1, CXADR, KRT19, PDGFRA,
SHTN1, ELF3, RAI2, SLC16A4, SRGN, TM4SF1, FBXO21, CRIP1, BEX1, PENK, GSTM3, ASS1, NEDD9, MSLN, LCN2, KRT7, SLC2A3, BAMBI, PCP4, ZMYM2, NTS, GRIA2, MYOF, LAMP5, DSP,
GPM6B, RTN1, KRT23, ARG2, VLDLR, QPCT, TFF1, ESR1, CSGALNACT1, PLK2, CHST15, CNPY3, RGS4, MSMB, CDH1, ARMCX6, NUDT4, DACH1, PRSS21, SYT1, TSPAN12, STEAP1, NAV3, EFHC1, SIGIRR,
MYRF, CPB1, COL11A1, CX3CR1, FRZB, STXBP2, ENC1, WARS1, SPON1, KCNJ16, MAGED2, SORT1, EFHD2, SLC14A1, ZFPM2, LY75, HDAC9, TAPBP, EZR, DNAAF11, FOSB, TPM4, SOSTDC1, NRCAM, SERPINB6,
DNAJC15, COL9A3, PIK3CB, BHLHE41, PRAME, RCAN2, NVL, ABCG2, GJA1, TMSB15A, PROM1, HEY1, MAP2K6, ISYNA1, ADD3, APOBEC3G, KAZN, VNN1, VIM, TOB1, PTPRN2, CKAP4, ABAT, LYPD1, AMIGO2,
SORBS2, DCLK1, AMOTL2, EFHD1, ARHGEF3, FOLR1, INA, AKR1C3, ATP9A, ST18, MAST4, SH3GL2, PLPPR1, DYNC2H1, PPP1R2, PLAAT1, CFI, KRT18, NID2, PPM1H, INAVA, SLPI, TDP2, SULT1A1, PODXL,
KCNK3, FGFR3, CLEC11A, EVI2A, ASRGL1, SELENBP1, S100P, C2CD5, GTPBP8, LDOC1, PDZRN3, WFS1, LSR, SPATA20, UVRAG, SCGB1D2, DLK1, COL2A1, TCTA, NQO1, PKP4, ANKRD6, SERPINB8, MAMLD1, P3H4,
TMPRSS4, CTBP2, CFB, LMCD1, DEGS1, GMPR, CLDN4, NCK1, LAPTM4B, COBL, MNAT1, EYA2, CD200, AGR2, ATXN1, NR0B1, BCAS3, OCRL, CACNA1A, G3BP2, DNALI1, NKX3-1, FZD1, AKAP9, FCGBP,
HMGN4, PCSK1, HHEX, JCHAIN, ACD, COL6A1, LRRC15, PRR13, TPM2, OSBPL10, ENOPH1, SMYD3, CLDN3, WNT5A, WWTR1, ZNF204P, ENPP4, ERBB4, COL4A5, SPATS2, ZIC1, NXN, KRT8, CANT1, MAP3K5,
NR2F1, FAIM, RBBP8, CRYM, RADX, REEP1, HS2ST1, SERPINA1, RGS1, TCIRG1, ESM1, E2F3, MARCKSL1, SLC22A4, SCN3A, MATN2, GPR17, SERPINA5, CUTA, SULF1, CDC5L, NBEA, NME5, METTL9

Set: GATA4
GATA binding protein 4. This gene encodes a member of the GATA family of zinc-finger transcription factors. Members of this family recognize the GATA motif which is present in the promoters of many genes. This protein is thought to regulate genes involved in embryogenesis and in myocardial differentiation and function, and is necessary for normal testicular development. Mutations in this gene have been associated with cardiac septal defects. Additionally, alterations in gene expression have been associated with several cancer types. Alternative splicing results in multiple transcript variants. [provided by RefSeq, Apr 2015] (NCBI Entrez Gene Database, 2626)
Link: https://ncbi.nlm.nih.gov/gene/2626
